# Reversible Lsd1 Hci-2509 High-Risk GSE104526 1

Organism: Homo sapiens
Source: Enrichr library RNAseq Automatic GEO Signatures Human
Set type: genes differentially expressed between conditions of a GEO RNA-seq study

Up-regulated or higher (250):
AC004980.7, AC125232.1, ACAD11, ACTMAP, ADORA2A, AK4, ALAS1, ALKBH5, ANGPTL4, AQP1, ARID3B, ARRDC2, ATCAY, ATG9A, ATP6V0A1, ATXN2L, BCL2L2, BEND5, BHLHE40, BNIP3, BNIP3L, C8orf58, CABP7, CACNB3, CASKIN1,
CBX4, CCDC110, CCDC112, CCDC174, CCT6A2P, CCT6A3P, CDC42SE1, CDK8, CDKN1B, CDON, CEP57, CEP95, CIART, CLK3, CNPPD1, CRHR1, CSNK2A2, CSRNP1, CTDSP2, CXCR4, CYB5R1, DACT3, DARS1, DBH, DCTN4,
DDIT4, DDX50, DLG4, DOK4, DPF2, DUSP16, DUSP3, DUSP8, EAF1, ECPAS, EEF1AKMT3, EFNA3, ELF4, EPAS1, EPHB3, ERF, FAM131A, FAM162A, FBXO41, FKBP15, FOXJ2, FOXO6, FOXP4, GAB2, GABBR1,
GATAD1, GCHFR, GGNBP2, GID4, GLIS2, GOLGA6L9, GPRC5C, GSE1, HGS, HK1, HK2, HMGN5, ID1, IFNGR1, IGF2, ING4, INTS13, KANSL1, KCNJ5-AS1, KCTD7, KDM3A, KDM4B, KDM5B, KDM6B, KIAA2013,
KMT2E, KPNB1, LAMB1, LDHA, LDHAP3, LDHAP4, LDHAP7, LIAS, LIN37, LMO1, LOX, LRRC37B, LSM12, MAFF, MAFK, MAP2K1, MAP3K1, MBD6, MDFI, MEF2D, MID1IP1, MTA3, MTFP1, MTSS2, MUC4,
MXI1, NAB2, NAGS, NAMPT, NAMPTP1, NATD1, NDRG1, NEIL2, NFIL3, NFXL1, NHERF2, NOL4L, NR1D1, NR4A1, NRN1, NUDT18, ORAI3, OSBPL7, P4HA1, PAQR7, PARP16, PCDH1, PCGF2, PDCD2L, PDK1,
PEA15, PFKFB3, PFKFB4, PGAM1, PHF21A, PHYHIP, PIEZO1, PLEKHA2, PLOD1, PLOD2, PMS2CL, POLR3C, PPFIA4, PRKRIP1, PRPF39, PTCH2, R3HDM1, RAB11FIP5, RAB20, RAB33B, RAB3A, RARA, RASA3, RASA4B, RCOR2,
RCOR3, RELL2, RGS4, RIMKLA, RIOK3, RLF, RMP64, RNF113A, RNF114, RNF214, RNF38, RP1-37E16.12, RP11-437B10.1, RPL22L1, S1PR2, SAMTOR, SDCCAG8, SEC24B, SETDB1, SGPP2, SH2D3C, SLC25A42, SLC2A1, SLC8A3, SMTNL2,
SNHG32, SRSF12, ST3GAL1, ST6GALNAC6, STC1, STC2, SULT4A1, SYNGAP1, SYNPO, SYPL1, TAF1D, TBC1D30, TBKBP1, TBL2, TBX5, TCF7L2, TERT, TFAP4, TFRC, TMEM18, TMEM45A, TNIP1, TRIM39, TRIM46, TRIM66,
TRIOBP, TRIT1, TTC17, TTYH2, UFSP2, USP28, VPS37D, WASH6P, WASH7P, WSB1, YEATS2, YPEL2, YY1AP1, ZCCHC7, ZFR, ZNF160, ZNF343, ZNF354A, ZNF383, ZNF395, ZNF473, ZNF496, ZNF561, ZNF654, ZNF74

Down-regulated or lower (250):
ACADM, ACP2, ACTL6A, AEN, AHR, ALDH1B1, ANAPC13, ANAPC15, ANGPTL2, ANLN, AP5S1, ARF6, ARHGEF39, ARL4A, ARPC5, ASF1B, ATPSCKMT, AURKB, BCHE, BEX1, BPGM, BUB1B, C14orf119, C1GALT1C1, C9orf78,
CABLES2, CALM2, CBLN1, CCNB1, CCND1, CCNE2, CCNYL1, CDK9, CDR2, CENPA, CENPB, CENPI, CENPO, CHAC2, CHAF1A, CHGA, CLSPN, CMTM6, CNDP2, COA7, COMMD8, COPS7A, COQ7, CYCS, DARS2,
DBF4, DDX23, DDX28, DDX3X, DENND5B, DEPDC1, DEPDC1B, DKK1, DLC1, DMAC1, DNAJA1, DNAJC9, DOLK, DYNLL1, E2F8, EBNA1BP2, EID1, EIF4EBP2, EIF4G1, EIF4G2, EIF5A2, ENOPH1, ENY2, EPHA7, ERCC6L,
FAABTP, FABP6, FADD, FAM107B, FBXL5, FEN1, G3BP1, GAP43, GAR1, GINS1, GLCE, GMNN, GNA12, GNG2, GRWD1, GTF3C6, H2AZ1, H2AZ2, H3-3B, HAUS8, HCCS, HELLS, HIGD1A, HLTF, HMGB1,
HMGB2, HMGB3, HNRNPAB, HSPA1B, HSPA2, HSPE1, ICMT, IDH1, IER5, IL17D, IWS1, JKAMP, KIF20A, KIF23, KIFBP, KITLG, KPNA2, LIG3, LMNB1, LRRN3, LYRM2, MAD2L1, MAGEH1, MANEA, MARCKSL1,
MCM3, MCM6, MED4, METTL1, MKI67, MOB1A, MON1B, MRPL28, MRPS16, MRTO4, MYCN, NASP, NCALD, NCBP2, NDUFAF1, NDUFAF4, NFYA, NOL6, NOP16, NOP9, NPY2R, NUP35, OIP5, PAGR1, PBK,
PCDH20, PCNA, PDCL, PDCL3, PFDN6, PFN2, PIK3R4, PKIB, PLK4, PMAIP1, PNO1, POLR1G, POP4, PPP1R10, PRDX3, PRICKLE1, PRMT6, PROKR1, PRXL2A, PSME3, PUDP, QTRT2, RAB23, RANBP1, RASL11B,
RBM23, RCC2, RGL1, RGS2, RHBDD1, RIMKLB, RIOX1, RPIA, RRS1, RUMY1, RUMY2, RUMY4, SDC1, SDF2L1, SEPHS1, SERF1B, SFPQ, SIRAL1, SLC20A1, SMCO4, SMIM12, SMIM30, SNRPA1, SPC24, SPDL1,
SRFBP1, SRPRA, SRSF2, ST6GALNAC5, STK38, STMN1, STMP1, SUV39H2, SVIP, TCF19, TDP1, TFDP1, THAP7, TIMM8B, TLE1, TMEM100, TMEM167A, TMEM203, TMEM41B, TMPO, TMSB4X, TOMM40L, TOR1A, TRIP13, TRMT6,
TRNT1, TSLIG1, TSN, TSPAN13, TTC4, TTI1, TUBA1A, TUBA1B, TUBA1C, TUBB4B, TUSC1, TXNRD1, UHRF1, UNG, URB2, UTP15, UTP25, VPS18, VPS29, WDR77, WEE1, ZNF367, ZNF488, ZNRF2, ZWINT

Study: GSE104526
